# BRD-K24689407

Organism: Homo sapiens
Source: Harmonizome dataset LINCS L1000 CMAP Chemical Perturbation Consensus Signatures
Set type: small molecule perturbation
Association: gene-small molecule associations by differential expression of gene following small molecule perturbation
Measurement: gene expression by L1000 assay

Increased expression (289):
MAGEL2, XIAP, ELF1, PGGT1B, ELAVL1, MAPK14, NFYA, CAND1, FGF23, COPS2, RPL11, DBT, SERPINB10, RPL23A, BUB1B, GNAI3, MTUS2, RS1, OR7A5, CSDE1, RAD21L1, NDUFS4, BORA, ADARB2, TFG,
LAMTOR5, RPS20, GFI1, AP3B1, DGCR11, EYA3, TGDS, MPHOSPH10, RPL24, MAML3, YIPF5, PPIA, EIF3I, MTO1, ELK1, CFAP20, MARCHF7, ABITRAM, MYCBP, RNF130, CAPN7, POT1, RPL22, MAGOH, VSNL1,
ZNF207, ZFAND3, DHX38, ATP1B1, PPWD1, B9D2, TXNIP, B3GNT2, CALB2, RIT1, ADCYAP1, DPH5, KCNK5, DNASE2, PTENP1, RPS8, SUMO1, RPS6, SNRPD2, SRP14, MS4A3, DUSP1, RNF146, RPL3, RPL35A,
KRT24, HDAC3, NSD3, MPC2, UGP2, TPRKB, ZNF460, ZFP36L2, LMBRD1, PGD, ILF2, GMCL1, DUSP11, TNFSF18, ANKS1B, PCDHA3, RPL19, UBXN7, RSRC2, CITED2, RPS24, RPL7A, GML, DDOST, ZKSCAN3,
MOCS3, PRIM2, ARL2BP, ACOT13, LARP7, PIK3CG, ABT1, GART, ADAMTS7, MXD1, SSR2, MAPK8, LMAN1, B2M, PJA2, SEM1, CNGB1, RPL17, GTF2H1, PEX19, MAN1A2, CUL1, USP39, GPR37, NSA2,
THAP3, C2orf68, ESD, TPX2, YY1, TNFRSF10D, PAX9, SELENOT, AGTR2, PLCD1, FGA, KCTD20, DYNC1I2, ETNPPL, GRHL2, PITX1, TBCA, TMPO, ATP5F1A, CYP2C18, MRPL11, CCNH, GIGYF2, ELP3, BAG4,
GSTA1, DAZAP2, RPS26, ZNF286A, NMD3, ASH1L, CD164, ZBTB35, ATG5, APLP1, COX7A2L, RDX, IGFBP3, WNT2B, FUBP1, PEG3, MRPL35, HP1BP3, NCAPG2, TM2D1, DEPDC1, UBA52, CWF19L1, ASCC1, AGPS,
CAPZB, CDK5RAP2, SERPING1, RTCA, SH3GLB1, GNRHR, RPL13, ERLIN1, CAPRIN1, GPN2, JUN, DONSON, TAF12, PRTN3, TRMT44, NOL11, IL21R, ANKS1A, MRPS18B, GRAP2, GABPA, ABHD17B, USP13, ANKFY1, ITFG1,
SLC18A2, HLA-DRB1, ADRB3, GJB5, ZNF345, MDH1, RAB1A, DLK1, ASH2L, RPL35, BST1, CYP4F11, CPA3, MED20, EIF1B, GEMIN2, SLC35A1, ATXN7L3B, NUP160, MRPL16, RSL1D1, MAD2L1BP, CTNNA1, KMT5A, NDC1,
TBC1D22B, NUDT21, TCL6, CDC5L, TUT4, RIOK2, NAB2, C3AR1, RPL10A, TNPO3, LIAS, RCHY1, MRPS22, ANKHD1, ITM2C, GNS, FBXO38, KIDINS220, PRRG4, PRDX6, ALDH18A1, EAF2, YWHAQ, PFDN5, HLA-DOA,
CNTRL, RPP14, PIGC, PCID2, STAT3, CHEK1, METAP2, RFXAP, SMC4, ZNF814, UQCRC2, HROB, MATR3, USP16, PEX1, PTGS1, CDCA3, MYEF2, TDP2, MAP3K1, MLLT10, GTF3C3, ARL3, TBCC, PDAP1,
H2BC9, OSGEPL1, RPS19, MYO15A, SNRNP40, PCBP1, PLD1, SRP72, PSMA1, RPL37A, LAIR1, SLPI, RNFT1, MYB

Decreased expression (226):
SULT1C2, EBNA1BP2, CRYBB3, MID2, TMEM74B, CC2D2B, NDUFS6, CEP112, FBXW10B, PCSK7, PARP12, POPDC2, NUP210, NUAK1, GRAMD4, PTGER1, ADARB1, IL20RA, B3GAT1, MICALL2, SMS, GRIK4, ABHD2, IQSEC1, AREL1,
FHIP2B, HSD3B1, HK1, ESRRG, LGALS3, ZIC4, HNRNPA2B1, WWP1, PRPS2, XPO6, DDRGK1, SPOCK1, BCL2L1, MICAL2, NCKAP1, DENR, KRTAP1-3, TMPRSS2, TMEM51, MPRIP, BGN, HYAL4, TAOK1, ZNF160, CYP2U1,
FBXW12, FAT1, CDK5RAP3, MAP4K3, EPB41L2, RNF216, PNPLA4, LINC00667, ZFP2, BTBD18, NOTCH2NLA, TNFRSF10B, TPM1, DCAF4, LACTB2, PPARD, PAQR3, CAPRIN2, FAM168A, PFKFB4, GALR1, SMARCA4, NF2, GPRC5B, POMGNT1,
MAZ, SLC52A2, DRC8, TCF7, PPP2R3B, POU3F1, OXCT1, TIMM22, SLC25A16, CLOCK, SH2B2, GDF15, COQ7, GRIA3, TAGLN, FBXL18, GGT1, CEMIP, NOC4L, PCMT1, SLC37A4, SHARPIN, GALNT6, MPP3, CCZ1B,
PAIP1, PANK2, IDH3B, UPP1, TMC5, PLSCR2, SETD4, ZNF562, HAPLN1, PHLDA2, ITPK1, RHBDD3, CAMKK2, HAUS2, LINC01278, CENPB, MAN2C1, GSTT1, DPP4, TYK2, KCNIP1, KLHL28, DUS1L, WDR45, HMGCS1,
GNA12, TRAPPC12, SSPN, ZNF721, DENND2A, APOLD1, LYPD1, ATP8B1, SGPL1, KIAA0930, ZNF611, PTPRE, GBA1LP, GPR157, PLXND1, CAMK1, AIMP2, PCNX2, GOLPH3, B3GAT3, RBM41, TTC38, ATG4B, CNNM3, PXN,
SOS2, MIR9-1HG, SMG7, HYI, PAPPA2, PNPO, LOC283683, TCHH, CLEC16A, HKDC1, SEC31B, PLEKHB2, TAX1BP3, SLC4A8, GRK4, LIFR, DPH2, RNF2, CTNND2, COL8A2, NCF2, APEH, RDH14, PDGFA, SGSM2,
PKD1P1, IRF7, SMURF2, KIF17, TNIP1, USP32P2, POLR1B, RBCK1, SEPHS2, GNPTAB, RHBDF1, ATMIN, EPM2A, CTNNAL1, BBX, ABCC3, SLC48A1, BTN1A1, TASP1, EOGT, CREB5, NECAB3, SIN3B, SEMA3F, CRY1,
NTRK3, HIGD1B, SAMD4A, ANGEL2, TOMM34, MORC4, DSC1, KRT8, NACA4P, SYNJ2BP, APBA3, BCAP31, SLC6A1, EVI5, TNFRSF25, VPS37B, CSK, TRIM8, APPL1, SH3GLB2, TECTA, RAB40AL, ADAP2, GLB1L2, PPP3CC,
CTPS2
